# BRD-K74797618_-666_MCF7_6.0_h_10.0_um

Organism: Homo sapiens
Source: Harmonizome dataset LINCS L1000 CMAP Signatures of Differentially Expressed Genes for Small Molecules
Set type: small molecule perturbation
Association: gene-small molecule associations by differential expression of gene following small molecule perturbation
Measurement: gene expression by L1000 assay

Increased expression (49):
- 1060P11.3
- ATF3 (activating transcription factor 3)
- ATF4 (activating transcription factor 4)
- CD163 (CD163 molecule)
- CHAC1 (ChaC glutathione specific gamma-glutamylcyclotransferase 1)
- COL11A1 (collagen type XI alpha 1 chain)
- CXCL8 (C-X-C motif chemokine ligand 8)
- DDIT3 (DNA damage inducible transcript 3)
- DNAJB1 (DnaJ heat shock protein family (Hsp40) member B1)
- DUSP2 (dual specificity phosphatase 2)
- DUSP5 (dual specificity phosphatase 5)
- EGR1 (early growth response 1)
- EGR3 (early growth response 3)
- FXR1 (FMR1 autosomal homolog 1)
- GADD45A (growth arrest and DNA damage inducible alpha)
- H1-2 (H1.2 linker histone, cluster member)
- H2AC6 (H2A clustered histone 6)
- H2BC21 (H2B clustered histone 21)
- H2BC8 (H2B clustered histone 8)
- HEPH (hephaestin)
- HMOX1 (heme oxygenase 1)
- HSPA1A (heat shock protein family A (Hsp70) member 1A)
- HSPA5 (heat shock protein family A (Hsp70) member 5)
- HSPA6 (heat shock protein family A (Hsp70) member 6)
- HSPH1 (heat shock protein family H (Hsp110) member 1)
- IER5 (immediate early response 5)
- IFRD1 (interferon related developmental regulator 1)
- JMJD6 (jumonji domain containing 6, arginine demethylase and lysine hydroxylase)
- JUN (Jun proto-oncogene, AP-1 transcription factor subunit)
- KDM3A (lysine demethylase 3A)
- KLF4 (KLF transcription factor 4)
- MAGEA3 (MAGE family member A3)
- MCL1 (MCL1 apoptosis regulator, BCL2 family member)
- ME1 (malic enzyme 1)
- NFIL3 (nuclear factor, interleukin 3 regulated)
- NR4A2 (nuclear receptor subfamily 4 group A member 2)
- ODC1 (ornithine decarboxylase 1)
- PHLDA1 (pleckstrin homology like domain family A member 1)
- PPP1R15A (protein phosphatase 1 regulatory subunit 15A)
- RGCC (regulator of cell cycle)
- SAT1 (spermidine/spermine N1-acetyltransferase 1)
- SIK1 (salt inducible kinase 1)
- SLC1A4 (solute carrier family 1 member 4)
- SLC7A11 (solute carrier family 7 member 11)
- SNHG32 (small nucleolar RNA host gene 32)
- SRGN (serglycin)
- TRIB1 (tribbles pseudokinase 1)
- TUFT1 (tuftelin 1)
- UST (uronyl 2-sulfotransferase)

Decreased expression (36):
- GALNT6 (polypeptide N-acetylgalactosaminyltransferase 6)
- CD24 (CD24 molecule)
- PAX5 (paired box 5)
- ERBB4 (erb-b2 receptor tyrosine kinase 4)
- GINS1 (GINS complex subunit 1)
- CRABP2 (cellular retinoic acid binding protein 2)
- CANT1 (calcium activated nucleotidase 1)
- MGP (matrix Gla protein)
- GRIA2 (glutamate ionotropic receptor AMPA type subunit 2)
- RASGRP1 (RAS guanyl releasing protein 1)
- TFPI (tissue factor pathway inhibitor)
- TCF7L2 (transcription factor 7 like 2)
- NPY1R (neuropeptide Y receptor Y1)
- SELENOP (selenoprotein P)
- ATF5 (activating transcription factor 5)
- PAM (peptidylglycine alpha-amidating monooxygenase)
- B3GNT1
- RFC5 (replication factor C subunit 5)
- AZGP1 (alpha-2-glycoprotein 1, zinc-binding)
- NFIB (nuclear factor I B)
- CYB561 (cytochrome b561)
- RFX5 (regulatory factor X5)
- MREG (melanoregulin)
- PAFAH1B1 (platelet activating factor acetylhydrolase 1b regulatory subunit 1)
- TBC1D9 (TBC1 domain family member 9)
- HMGN3 (high mobility group nucleosomal binding domain 3)
- WFDC2 (WAP four-disulfide core domain 2)
- OBSL1 (obscurin like cytoskeletal adaptor 1)
- SRSF1 (serine and arginine rich splicing factor 1)
- CXCL14 (C-X-C motif chemokine ligand 14)
- TACSTD2 (tumor associated calcium signal transducer 2)
- MMP7 (matrix metallopeptidase 7)
- SOX4 (SRY-box transcription factor 4)
- AGTR1 (angiotensin II receptor type 1)
- KRT14 (keratin 14)
- NRIP1 (nuclear receptor interacting protein 1)
